Gene set: S0-EE-YLU9_10uM
Species: Homo sapiens
Database: Harmonizome dataset NIBR DRUG-seq U2OS MoA Box Gene Expression Profiles
Description: Dose=10uM, PAK1 inhibitor targeting PAK1 (Novartis, 122187564)
Link: https://pubchem.ncbi.nlm.nih.gov/compound/122187564
Set type: drug perturbation
Association: gene-drug perturbation associations by differential expression of gene following drug perturbation
Measurement: gene expression by RNA-seq

Increased expression (55):
TIMP1 S100A2 S100A6 PMEPA1 VIM HRNR MT2A KRT17 IER3 CRYAB PDLIM4 TUBA1A RHOC RPS11 OCIAD2 CMTM3 MFAP2 CTSB NNMT CLU SFTPA2 ID3 TMEM119 CD63 KRT6A
MMP10 EEF1D SERF2 LGALS1 SPOCD1 SYT5 DDAH2 GSN GNAS KRT75 KRT6B SLN RPL37 MAGED2 GBP2 RPS18 IL18 RPL13A ARPC1B TWF2 SSR4 KLHDC8A FAM89B EEF1A1 NOP53
IGFBP5 RBP1 EPHB6 PTMS RPL28

Decreased expression (51):
CLPTM1L, KRT81, RRM2, CAVIN1, HSPA1A, PCLO, TNNI3, AP1M2, SNAPC1, ZNF404, CENPM, EDN2, KRT80, DHRS2, JPT1, TRIM58, TXNRD2, TNNT2, CDC20, TPI1, DNAJC5, REXO2, CITED2, TUBB4B, ENO1,
TK1, NPPB, BMP4, BIRC5, TIMM13, STMN1, SRMS, RPS6KA4, PRDX1, DTYMK, WFS1, TOP2A, TGM1, FKBP4, EIF6, NOP56, POLR2L, CCT7, LOC112694756, TEAD4, FOLR2, GSTM4, UBE2C, EIF5AL1, ARMC7,
MCM7
